Organism: Homo sapiens
Source: Enrichr library LINCS L1000 Chem Pert
Set type: genes differentially expressed after treatment with a drug or compound
Resource: https://clue.io/

Up-regulated or higher (19):
KDM4A, ATP5MG, PNOC, TAPBPL, MEAK7, FOXM1, TGFBR2, INPP5B, ADAM17, LHCGR, EDEM1, DPF2, ABI2, DKFZP434A062, MYO1F, IPO9, ARID4B, COPZ1, INPP4A

Down-regulated or lower (9):
ADGRE5, BABAM2, CLINT1, CNOT6, EAF2, G6PC2, HLA-DRA, NUDT7, STK10

Gene set: CPC020 MCF7 24H-spironolactone-10.0
